# AR (DataSet_03_006)

Organism: Homo sapiens
Source: KnockTF
Method: differential expression after knockdown or knockout of a transcription factor or cofactor; direction is not given

Most changed genes, in the source's order (500):
CXCL8, DENND6A, SNU13, FLRT3, TSPAN8, HMMR, PGM2L1, CENPA, TSLIG3A, CAPN14, MTHFD2, SESN1, ASS1, ERLIN1, TPM4, GABPB1, BANF1, H2BC9, TWF1, PGD, TMEM192, PTPMT1, MCM10, SEMA3C, LRP4,
BTG2, GBX2, CROT, CALU, CD55, SNAP23, ID1, CYRIB, TTF2, KLHL28, CNKSR3, RBBP7, TUBA1A, TOMM20, ALDH3A1, SERPINI1, ETV4, TMEM38B, DHRS2, DONSON, PLCL2, HPGD, FOXD1, RGCC, MRPS26,
SLC19A2, AREG, MAPKAP1, DNM3, MMD, PKIB, FAM111B, BOD1, HOOK1, S100A9, CDKN1A, PPP1R1A, MAP2K4, CRK, HMGN4, CENPQ, RHEBL1, VGLL4, NRBF2, DYNLT3, BMP6, MIR17HG, IGFBP5, PRSS23, ID3,
SMAD2, SEC63, CDCA4, ARRDC4, S100A14, ID4, APH1A, WDR1, GFM1, VPS37A, RRM2, NHLRC3, ISOC1, TAPT1, LOC154761, PPP3CA, TAP2, ESYT2, PPP2R1B, NAP1L5, BIRC2, ARL6IP6, SRXN1, SGPL1, PLXND1,
CNOT7, ZNHIT6, HELLS, AHNAK, PARVA, NLK, ULK1, NDFIP2, ZSCAN5A, IDI1, ERH, SLC25A18, PTPN1, NAB2, SIKE1, SPRED1, CCNE2, FRMD6, LMAN1, TMTC3, HSD17B4, TSKU, LMBRD1, CBX6, PIK3R3,
TMEM41B, PGM1, CASK, CBY1, NBEA, ZCCHC9, CCDC83, ARHGAP26, SLC25A21, GFOD1, BORCS7, MET, KDM3A, DYNC2H1, SMTNL2, CENPH, ERCC5, C12orf57, CACNG4, BAX, C1D, RAD51, NUF2, IRF2, ZMAT3,
PPAT, ARRDC3, SBNO1, AIG1, PDE12, TMEFF1, CCND3, EHD3, ZFAND1, S100A2, MCRS1, NTN1, PRPF3, DDB2, STX12, MXD4, ADAMTS6, ENDOD1, PALM3, UBE2E3, NEMP1, MSI1, PDP1, SDHC, SNORD17,
E2F8, MED21, UGT2B15, IFI27L2, GPRC5A, ZCCHC10, TUBE1, BARD1, EIF4EBP2, SRPRA, JOSD1, FAS, EXO1, KCNK5, ATF1, PIP4K2A, HMBOX1, ATG4A, SPIN1, EMP1, IL17RB, SYTL2, FBXO5, MPPE1, PRIM1,
ZHX1, NMU, SLC45A4, C6orf52, MED30, UNC119B, CORO2A, PARP12, RBPJ, ACVR1C, FBXO33, LPIN1, DTL, RILPL2, CDS1, TYW1, FAM32A, SGMS2, MGST2, TNFRSF19, HOXD8, COX11, P3H1, GPN3, KHNYN,
RAB7A, DOCK4, SLC25A43, BLOC1S6, ROBO1, KLHL23, SUSD1, CPNE1, TMEM237, KNTC1, SLC39A6, GPD2, NUPR1, RASA1, FGF13, LAMA3, KCTD6, DSCC1, PROCR, DCAF16, MSMB, PPP1CC, AKR1C3, KIF14, DSG2,
PLA2G10, C5orf22, PDIA4, VRK1, MASTL, CDKN2D, HMOX1, ZNF750, IGIP, ALDH6A1, KAT5, POLR3G, SPC25, DDX10, CTH, SGPP2, PCK2, TIMP2, DEPTOR, NRARP, CEP20, TIGAR, RNF6, EPB41L1, RNF148,
RNASEL, SLC7A11, TAOK3, GAL, FLVCR1, SESN2, RNASEH2A, MTFR2, SMAD3, CWC15, PYGO2, KIF20B, SLC35G1, NCAPD3, C6orf120, UBE2W, SMAP1, CSTPP1, CD164, TP53I3, ATAD2, SHCBP1, YAF2, CMBL, CRISPLD1,
CSGALNACT1, SFR1, UBE2N, CENPU, STK38L, H2AC17, MYOF, APOBEC3B, ARMCX2, CENPK, MACROD2, MOCOS, CADM1, GBE1, S1PR3, FANCB, NSMF, TMT1A, LRRC58, PTBP2, FGF12, UNG, ST3GAL1, ELOVL6, DOK1,
EDN2, NAP1L2, STAG2, ASB13, NCF2, BLM, TMPO, ORC6, RMI2, LRRC40, FEZF1, INTS12, CIRBP, CCNG1, H2AC20, DDHD2, FAM111A, FUT8, CPD, PAK1IP1, PTPN13, PLS3, SOX21, CCNA2, RCN1,
SLC16A6, TRUB2, PCDH20, CDC6, PLP2, LNPK, SBK1, MND1, KIF15, CYFIP2, EDN1, AZI2, VAV3, HLTF, TGFBI, GSTCD, TRMT112, PTCH1, SKA2, MEF2C, CA14, RMI1, AMTN, BMP2, RSPRY1,
CTNND2, LMBR1, EFHD1, SULT2B1, ERO1A, ARL1, TC2N, PTPRE, RAD51AP1, NUP93, RAD54L, AHRR, OGFRL1, CDC25C, KRT81, ATXN3, PIGK, IFI27L1, GSE1, B3GALNT2, RAVER2, PTRHD1, ZCCHC3, TMEM51, HIGD1A,
TMX3, AGA, LZTFL1, GINM1, GGH, BAG2, SLC15A4, RHOV, DDX23, E2F5, PLK2, ANKRD52, ATAD5, KCNN4, TMEM209, COCH, NOAZFP, SKA1, HES4, BIK, DNA2, PDCL, CRISP3, TCF19, DEPDC1,
ANXA3, UBALD2, CSGALNACT2, BCAS1, PBLD, CAV2, CXXC4, ADSS1, RFX5, SPRY2, SEZ6L2, NME7, PRSS16, WWTR1, MIR21, ASF1B, RAB27B, ATOSA, CDK2AP1, NRAS, STIL, AFG2A, ZNF329, NFE2L3, ROBO2,
FKBP14, FOXO1, XRN1, NDC1, PANK1, GPR19, SNORA12, SMYD2, LRRCC1, FBXW2, RHOB, CTSL, MFAP3, TRAFD1, POLE2, PLPP1, FAM168B, CDC45, MXD1, PCMTD1, ORMDL3, PXMP2, RPS27L, ARRB1, DOCK1,
CRBN, CDC25A, CLCN4, FBXL12, GSN, TP53INP1, CDK19, TMEM230, UPK3B, LRRK2, GRWD1, RAD54L2, MIEF1, JAZF1, FYTTD1, SLC31A1, MCCC2, SPRYD7, DERL1, ATMIN, YTHDF3, GCSH, CYBRD1, EIF3B, FBXO36
